Organism: Homo sapiens
Source: Enrichr library LINCS L1000 Chem Pert
Set type: genes differentially expressed after treatment with a drug or compound
Resource: https://clue.io/

Up-regulated or higher (27):
ABI2, ALDH18A1, ALDOB, AP3S2, ATG9A, CASKIN2, CELF2, CHAC1, CLDN7, CREB3L1, ELOC, ERLIN1, GLI2, GORASP2, HSPA14, ITFG1, JUN, MAPKBP1, MELK, MVB12B, PKLR, PRPF18, PTK2B, SH3BP5, TIMM22,
TMEM258, USP14

Down-regulated or lower (26):
- ALDH9A1 (aldehyde dehydrogenase 9 family member A1)
- IFI44L (interferon induced protein 44 like)
- PRAF2 (PRA1 domain family member 2)
- PLEKHH3 (pleckstrin homology, MyTH4 and FERM domain containing H3)
- DDB2 (damage specific DNA binding protein 2)
- EYA2 (EYA transcriptional coactivator and phosphatase 2)
- CD80 (CD80 molecule)
- CCDC33 (coiled-coil domain containing 33)
- ZNF821 (zinc finger protein 821)
- CMPK1 (cytidine/uridine monophosphate kinase 1)
- IL27RA (interleukin 27 receptor subunit alpha)
- MRPS2 (mitochondrial ribosomal protein S2)
- DCP1A (decapping mRNA 1A)
- ANAPC5 (anaphase promoting complex subunit 5)
- CLEC1B (C-type lectin domain family 1 member B)
- ADAM23 (ADAM metallopeptidase domain 23)
- CCDC40 (coiled-coil domain 40 molecular ruler complex subunit)
- HBB (hemoglobin subunit beta)
- BMP15 (bone morphogenetic protein 15)
- UGDH (UDP-glucose 6-dehydrogenase)
- ALG12 (ALG12 alpha-1,6-mannosyltransferase)
- CLCNKB (chloride voltage-gated channel Kb)
- ARHGEF6 (Rac/Cdc42 guanine nucleotide exchange factor 6)
- ZNF862 (zinc finger protein 862)
- ARHGAP33 (Rho GTPase activating protein 33)
- CALM1 (calmodulin 1)

Set: CPC009 MCF7 6H-BRD-K81365078-10.0
